Organism: Homo sapiens
Source: Enrichr library LINCS L1000 Chem Pert Consensus Sigs
Set type: genes differentially expressed after treatment with a drug or compound
Resource: https://maayanlab.cloud/sigcom-lincs/#/Download

Up-regulated or higher (247):
ABCC3, ACAT2, ACP5, ACSL1, ACSL3, ADH1B, ADH5, AEBP1, AHNAK2, AK4, AKR1C2, ALDH1A1, ALDOB, ALDOC, AMDHD2, ANG, ANK2, APOB, APOH, ARL4A, ARMCX1, ATP2B1, ATP6V0A1, AVL9, BASP1,
BHLHE41, BNIP3L, C1R, C1S, C7, CAMK2N1, CAPN3, CBX3, CCNG2, CD163, CD74, CDH1, CDK5RAP3, CEBPB, CETN2, CFB, CFD, CHI3L1, CPA3, CPS1, CRYBG1, CSF2RB, CSTB, CTSA, CTSH,
CYB5R1, CYP1B1, CYP51A1, DAPK1, DBI, DCT, DDIT4, DEFA5, DEPTOR, DES, DHCR24, DHCR7, DMTF1, DOK5, DPP4, DPYSL2, DRAM1, EBP, EEIG1, EIF1AY, EIF2AK1, ELOVL6, ENO2, EPHX1, ERG28,
F13A1, F5, FABP1, FADS1, FADS2, FASN, FBLN1, FDFT1, FDPS, FGG, FMO5, FTH1, FZD5, GATM, GDF15, GLOD4, GLUL, GNPDA1, GPNMB, GPR137B, GPR143, GREB1, GREM1, GRN, GSDME,
GULP1, GUSB, HERPUD1, HLA-DRA, HMGCR, HMGCS1, HMOX1, HNMT, HPGD, HSD17B7, HSPA2, IDH1, IDI1, IDS, IL1R1, INHBA, INSIG1, IRS1, IRS2, JUND, KCNJ2, KCNK1, KCTD7, KDM5D, KLK11,
LDLR, LGR4, LGR5, LIPG, LPIN1, LRIG1, LSS, MAF, MAGED1, MAOA, ME2, MEIS1, MGLL, MLPH, MMD, MME, MOXD1, MPST, MSMO1, MTMR11, MTUS1, MVD, MXI1, MYH11, NAV2,
NEU1, NPC1, NPC2, NPL, NSDHL, NUPR1, OLFM4, OPHN1, OPN3, ORAI3, PANK3, PCYT2, PDGFRL, PDZRN3, PHF1, PHYH, PIR, PLA1A, PLEKHA5, PLN, PLXNA1, PLXNC1, PMEL, PNPLA3, PPP1R3C,
PRSS8, PSAP, QPRT, RAB29, RAB32, RAP1GAP, RAP2B, REG1A, REG1B, REG3A, RHOBTB1, RNASE1, RNF128, ROBO1, RPS4Y1, RRAGD, RUNX1, S100A14, SC5D, SCD, SCD5, SDCBP, SERPINA1, SERPINE2, SFRP1,
SFXN3, SGK1, SLC16A6, SLC24A3, SLC2A6, SLC35E2B, SLC38A6, SLC39A8, SLC47A1, SLC4A4, SLC67A1, SLC7A7, SMPDL3A, SPINK1, SPP1, SQLE, SQSTM1, SREBF2, SRPX, STAT6, STC1, SYBU, TKT, TM4SF4, TM7SF2,
TMEM97, TNS3, TPP1, TPSAB1, TPSB2, TRIB3, TSC22D3, TSPAN8, TSPYL5, TST, TUBA1A, TYRP1, UAP1L1, VAT1, VEGFA, WDTC1, WIPI1, XBP1, ZBED1, ZFP36L1, ZFP36L2, ZNF532

Down-regulated or lower (242):
SDC2, KIT, NTRK2, PODXL, STK17A, PRKACB, FAM107A, CCND2, MT1H, POLG2, POLR2I, IER3, MYCBP, MRPL42, TSPAN13, MT1E, P3H1, EPHA2, CD151, UAP1, CAVIN1, FABP4, RFC5, KRT13, F2R,
CALCRL, LIMA1, CPE, ACOT9, MNAT1, ARL3, CCT2, CCDC86, SERPINB9, FAM3C, ID4, GNL2, APLP1, EEF1E1, LOXL2, MXRA7, HOXB6, CSRP2, ID3, ESM1, MMP7, USP16, KRT17, RAP1GAP2, TCF4,
CD320, COTL1, SCGB2A2, SNAP25, ELK3, COL4A6, TBCB, GIMAP4, CDYL, BPHL, REEP5, IRF1, FAM216A, DRAP1, STAP1, FOSL1, RCAN1, BID, UBE2S, TRHDE, FSCN1, TEAD4, GIMAP6, SIX1, ID1,
DSP, DONSON, ITGAV, PPP1CA, UCHL3, MEF2C, SERPINH1, CCDC85B, IKZF1, TSPAN12, TFF1, HSPA8, PPP1R16B, CDC37, CHN1, UPK1B, RCN2, SELE, SLC26A2, CDC27, NRGN, LSM1, FIP1L1, CTR9, CHGB,
GZMB, MMP10, MRTO4, ITGA6, SCGB2A1, ALDH1A3, BOP1, ENPP2, NAA15, SPATS2, SRP72, PARVA, RAPGEF4, ALG8, COG5, MAGEA6, MAGEA3, BRD2, PRDX2, ANKS1A, ATP5PF, BTG3, HNRNPM, LYRM4, HSPA4L,
PLS3, GFAP, COL3A1, BYSL, CLDND1, CYC1, HOXB7, CDC20, SLC14A1, F2RL1, RPP40, PRTN3, CDC42, ECI2, HDGFL3, PPP1R12A, CXCL11, CP, MIS18A, TMEM123, GAL, LAMB1, UBE2M, CST7, C2CD2,
NMU, RANBP1, EGR1, KIF20A, MYRF, DIAPH1, KRT14, BPGM, PCDH9, CYBA, PWP2, NOSIP, EGR2, PADI3, SGCB, FOSB, SMCHD1, HRAS, KRT10, RCAN2, CCN2, IDO1, ACTN1, NSF, CD248,
CTNNAL1, NDUFB2, COPS4, CYP26B1, CA2, PPA1, ITM2A, KRT7, SRGN, PPP1R14B, SV2B, PIGP, GBP1, UBE2G2, UBE2N, DLD, SYT1, SNRPB, GLIPR1, PSMD10, KRT18, ABCG1, U2AF1, RGCC, MAPRE1,
AGO3, ELAVL1, CCDC88A, EMC8, COX7A1, MT1F, DCTN3, WDR1, PGAM1, ANGPT2, MT1X, TARP, AKAP12, S100A2, NT5DC2, GPATCH8, SLC2A1, CCN1, RHOA, DUSP14, YES1, DNTTIP2, ATP5F1B, ELANE, ITM2C,
RAD23A, FUT1, ADIRF, KRT5, CRYAB, STK32B, MSX1, ANXA10, SLC2A5, TCL1A, INA, STK10, TGFBR2, SERPINI1, TIMP3, C1QBP, ZBTB35

Gene list: BAS-00535043
